CPC009 PC3 24H-BRD-K38634661-10.0
Homo sapiens, Enrichr library LINCS L1000 Chem Pert

Set type: genes differentially expressed after treatment with a drug or compound
Resource: https://clue.io/

Up-regulated or higher (55):
ABI2, ACSF2, ADCY9, ADCYAP1, ADH5, AKT1, APOE, ASAP2, ASRGL1, ATF1, ATXN1, BTF3P11, C2CD5, CBLL1, CCDC59, CDH3, CDHR1, CDKN2D, CEP76, CMAS, COL8A2, CPD, CYP2W1, DAPK1, DBH,
DCAF10, DRD2, ECD, ERLIN1, FBXO9, FERMT2, GRID2, HAVCR1, HNRNPH3, JUN, KIF15, NEU2, NFIB, OGT, PAX4, PHKB, PLCE1, PRCP, PTK2B, RASA1, RBM15B, RRP8, SIRT3, SNCA, SPDL1,
STX1A, TBC1D1, TM4SF1, TMEM106C, UBQLN2

Down-regulated or lower (38):
DDR1, ABHD5, GADD45B, RETREG2, KIF14, GPX7, SDHB, CYFIP1, BCKDHB, DENR, AURKA, EPB41L1, BABAM2, ITGB3, PMPCA, NOLC1, EPS8, TERF2IP, DRAM1, OXCT1, ST3GAL6, ANKRD2, CD84, PNLIPRP2, NPBWR2,
PMP22, ATG12, RARB, NR2F6, ASGR2, GRN, ATRX, CYP1A1, ZSCAN2, CAPN9, HADHA, EED, ARHGAP25
